Set: CPC004 PC3 6H-anagrelide hydrochloride-10.0
Species: Homo sapiens
Database: Enrichr library LINCS L1000 Chem Pert
Set type: genes differentially expressed after treatment with a drug or compound
Resource: https://clue.io/

Up-regulated or higher (21):
- ABCC3 (ATP binding cassette subfamily C member 3)
- AMDHD2 (amidohydrolase domain containing 2)
- ATP2B2 (ATPase plasma membrane Ca2+ transporting 2)
- CASP10 (caspase 10)
- CDC14B (cell division cycle 14B)
- ERC2 (ELKS/RAB6-interacting/CAST family member 2)
- ESR1 (estrogen receptor 1)
- HEBP1 (heme binding protein 1)
- HEMK1 (HemK methyltransferase 1, mitochondrial release factors N(5)-glutamine)
- HNRNPH2 (heterogeneous nuclear ribonucleoprotein H2)
- PLSCR2 (phospholipid scramblase 2)
- PLSCR4 (phospholipid scramblase 4)
- PLXDC1 (plexin domain containing 1)
- PLXNB1 (plexin B1)
- PODXL (podocalyxin like)
- RFX1 (regulatory factor X1)
- SLC29A1 (solute carrier family 29 member 1 (Augustine blood group))
- SPINK2 (serine peptidase inhibitor Kazal type 2)
- SRC (SRC proto-oncogene, non-receptor tyrosine kinase)
- SRGN (serglycin)
- SSTR3 (somatostatin receptor 3)

Down-regulated or lower (13):
LDAH, PCLAF, HUNK, GALR2, BBIP1, XK, PIGF, BZW1, AAGAB, ALDH3A2, GPD2, IL22RA1, PHGDH
